Organism: Homo sapiens
Source: Harmonizome dataset Tahoe Therapeutics Tahoe 100M Perturbation Atlas
Set type: drug perturbation
Association: gene-drug perturbation associations by differential expression of gene following drug perturbation
Measurement: gene expression by RNA-seq

Increased expression (100):
AREG, LMO7, TMEM41B, SEMA3A, EGLN1, ZBTB20, STARD4, CUBN, KIF5B, TEAD1, OXR1, PDK4, BIRC3, KPNB1, CRISPLD1, CHD1, RIMKLB, IL6ST, GCG, PDE4D, RTN4, ARL5B, CEP95, BIRC2, TMEM131,
SNCA, ETNK1, ESCO1, DDIT3, ZBTB35, KLF6, RPLP0, ROCK1, NDFIP1, KPNA4, CSGALNACT1, PEG10, ARHGAP12, OSBPL9, TJP1, DOCK3, MDM2, RABGAP1L, PRKN, ATXN3, TNPO1, APBB2, CEP70, NEGR1, FAM169A,
GNAI1, YTHDC2, MAT2A, TOM1L1, ADNP, PCMTD2, MON2, EDN1, PARD6B, OGT, ITGBL1, RETREG1, ANKRD28, PPP2R3A, ATP11B, BLTP1, GMCL1, CCT6A, THOC1, LEKR1, NEK7, SLC49A4, VPS54, PDCD10, FBXL20,
DHX29, MEAF6, PALS1, RBMS1, ITPRID2, CCNG1, RNF145, SEC22A, MAGEA4, TUBB6, SMARCA1, CNOT9, ALDH1A1, USP24, URI1, MEIOC, ATAD2B, NT5C2, ETV1, EPS15, SGPP1, AP1AR, NALF1, ELL2, OSMR

Decreased expression (100):
HSP90AB1, GAPDH, VIM, NLGN1, HSP90AA1, SEMA3C, HMGA2, TMSB10, SCD, ROBO2, NAP1L1, ACTG1, RPS27A, UBC, HSP90B1, EHBP1, PTMA, ASPH, RERE, IMMP2L, RRM2, HERC4, ENO1, PPP6R3, ERO1A,
NPM1, PTGES3, DCBLD2, PCBP2, SLC2A3, AHNAK, TAS2R14, RPL23, DYNC1H1, YAP1, BIRC6, ADIPOR2, CRIM1, NEBL, INTS6, VMP1, ERC1, FXR1, FTL, EEF2, LRPPRC, ITGB1, PITPNC1, PCDH7, TRIO,
IPO7, RPS12, SERPINB2, DNAJC5, AGAP1, LOC112694756, TPM3, MACF1, HSPD1, BABAM2, SMURF2, TPI1, SET, HNRNPA2B1, DENND5A, LDHA, CSNK1A1, AKAP12, TBL1XR1, SPTBN1, RASAL2, P4HB, ZNF292, HSPA5, GNAS,
USP34, MMP12, MTAP, PDIA6, EEF1G, CMIP, SPATS2, RPS8, ITGA2, PRELID2, UAP1, KDM2A, BCHE, CTNNA1, IGF2BP3, ARB2A, HDGF, MED13, MYL6, YBX1, KDM4C, CLDN1, VTI1A, SMC4, LPP

Set: Clobetasol propionate_A-427
Clobetasol propionate perturbation in A-427 cell line (Tahoe Therapeutics)
